Organism: Mus musculus
Source: Enrichr library RNAseq Automatic GEO Signatures Mouse
Set type: genes differentially expressed between conditions of a GEO RNA-seq study

Up-regulated or higher (250):
2610005L07Rik, 5730455P16Rik, 9930111J21Rik2, Ablim1, AC132444.6, AC149090.1, AC182748.3, Acsl4, Ahnak, Alg10, Alg5, Ankrd12, Ano3, Apaf1, Apc, Arfgef1, Arhgap28, Arhgap5, Atad2b, Ate1, Atm, Atp7a, Atrx, B230217C12Rik, B230307C23Rik,
BC030336, Bdp1, Bean1, Bmal2, Bod1l, Brwd3, Btaf1, Btg2, Caps2, Ccdc50, Ccdc88a, Ccn1, Ccng1, Ccnt1, Ccp110, Cdkl5, Cenpe, Cep295, Chd9, Chml, Clca4a, Clic6, Cmah, Cnot6, Cpz,
Creb1, Csnk1g1, Cul4b, Cxadr, Ddx6, Dennd5b, Dhx9, Dusp23, Eda2r, Efcab7, Eif3a, Enc1, Erc1, Ercc6l2, Ets1, Fam135a, Fchsd2, Fermt1, Fgd4, Fnbp1l, Frem2, Fus, Fut4, G2e3, Galntl6,
Gata3, Gm10705, Gm10709, Gm14391, Gm14418, Gm14667, Gm15446, Gm17067, Gm17131, Gm17132, GM17374, Gm17655, Gm19085, Gm2011, GM20425, Gm21748, GM21750, Gm21769, GM21860, GM21897, GM21962, Gm26920, Gm29011, Gm3052, Gm3739,
Gm37515, Gm38393, Gm42669, Gm42785, Gm42927, Gm43540, Gm44578, Gm44715, Gm45038, Gm5641, Gm5784, Gm57858, Gm6483, Gm7336, Gm8325, Gm9923, Greb1, Gxylt1, H2-T7, Haus6, Igf2r, Itch, Itm2a, Kdm5a, Kif5b,
Klf7, Klhl26, Kmt2a, Knl1, Lmo2, Lpar4, Lpar6, Lpp, Ltbp2, Luc7l2, Luzp1, Man2b1, Map9, Matn4, Mbnl1, Mdm2, Mdm4, Med12l, Mios, Atr, Moap1, Mpp7, Mrpl32, mt-Atp8, mt-Nd4,
mt-Nd4l, mt-Nd5, Mybl1, Nes, Nf1, Nfat5, Nktr, Nlrp12, Npat, Npnt, Nr2c2, Nufip2, Obox3, Ogt, Otud4, Pbrm1, Pcmtd1, Pdpr, Peg10, Perp, Pfkfb2, Pgm2l1, Phf20l1, Phip, Pierce1,
Pign, Plcd4, Plk2, Plxdc2, Pm20d1, Pnisr, Ppp1r12a, Prpf4b, Prtg, Psmb11, Pstk, Ptprc, Ptprt, Rad54l2, Rbm4, Rictor, Rlim, Rock2, RP23-221P20.2, Rpl10, Rpl34, Rpl9-ps6, Rps2-ps6, Rps6, Rps7,
Rtkn, Serinc3, Serpine2, Slmap, Smc5, Smg1, Snhg11, Ssh2, Stxbp4, Sycp1, Synm, Taf1, Taf15, Taok1, Tap1, Tasor2, Tbc1d24, Tcf4, Tead1, Tex15, Tgfbr1, Thoc2, Tmem245, Tmem72, Tmem87b,
Tmtc3, Traf5, Trdmt1, Trp53inp1, Vcan, Vmp1, Washc4, Yy2, Zbed6, Zbtb20, Zbtb37, Zfp1002, Zfp275, Zfp365, Zfp369, Zfp445, Zfp780b, Zfp869, Zfp871, Zfp933, Zfp943, Zfp955a, Zfyve26, Zscan26, Zscan4f

Down-regulated or lower (250):
Upp1, Mdk, Cdk2ap2, Mybl2, Mylpf, Dctpp1, Cdc34, Rarg, Acta2, Hspbp1, Polr2j, Polr2e, Ndufa11, Pigt, Gm15452, Chchd2, Slc29a1, Gm9531, Pex39, Zfp593, Tpgs1, H2ax, Acp6, Anxa11, Apoe,
Klf2, Eif3k, Dap3, Sult5a1, Bckdha, Rps5, Gm4149, Rpl15-ps3, Psmb6, Gm8355, Ubald1, Pcsk1n, Tmem160, Trim28, Capns1, Lrch4, Ptms, Hras, Gbx2, Unc45a, Ndufb8, Mid1ip1, Rpl10a-ps1, Mrpl34, Cited2,
Ndufs7, Mmp11, Gm8730, Adsl, Hmces, Gm15427, Rnf126, Dcakd, Stub1, Rps23-ps1, Fiz1, Utf1, Glrx5, Gm10221, Igfbp2, Zbtb45, Elob, Foxd3, Nr4a1, Cdk2ap1, Evl, Oxa1l, Ube2c, Nr2f6, Ubald2,
Tle5, Tdh, Gm9843, Hmga1b, Rpl37a, Gpx1, Tk1, Tuba1b, RP23-325D10.3, Psmc4, Pcbp4, Exosc5, Rps4l, Uqcrq, Gabarap, Lamp1, Ifitm2, Timm13, RP23-402O17.1, Galnt2, Ndufb7, Ndufs8, Rps7-ps3, Twf2, Rpl10-ps1,
Bola1, Gapdh, Gm4540, Fbxo31, GM15662, Rpp25, Rpl14, Gm45234, Hmga1, Gm12481, Atp5f1d, Chchd10, Tomm6, Eif4ebp1, Bod1, Dynll1, Cox6a1, Plk1, Pagr1a, Rpl8, Gpx4, Mapk3, Pebp1, Rpl28-ps1, Imp3,
Taf10, Erdr1x, Cisd1, Sf3b5, Ehmt2, Fyb1, Bex3, Samd1, Rps6-ps4, Alms1-ps2, Ckb, Ptov1, Fscn1, Ctu2, Hspb1, Pnpla2, Mib2, Marcksl1, Pdgfa, Gm7666, Cox4i1, Gm13123, Lars2, Senp3, Rpl15-ps2,
Gcat, H1f10, Pcbp1, Gm20547, Med25, Ssr2, Anapc11, Gm12895, Gm10123, Bri3, Sec61b, Ifitm3, Etfb, Cox8a, Kdm4b, Stmn1, Rara, Sf3a2, Aldoa, N4bp3, Mymx, Gm7367, Ndufv1, Ndufa6, Mt1,
Ppp1r1a, Cox5a, Pcbd2, Naa10, Ltbp4, Clmb, Tcf15, Nme3, Nacc1, Usp50, Gm9830, Cenpm, Gm12896, Gm10163, Rcor2, Prkcz, Tprg1l, Agtrap, Nt5dc2, Gm6311, Gm12338, Gm3222, Dapk3, Gatd3a, E2f4,
Rps9, Rpl18a, Gm4332, Pfn1, Ccnd3, Fzr1, Erhrt-ps, Ppp1r14b, Srm, Rbfa, Aprt, Fzd2, BC002163, Bcl3, Ier2, Mov10, Pim3, Dpy30, Ifitm1, Rps16-ps2, Babam1, Mif, Chpf, Enox1, Socs3,
Epop, Mrps35, Eras, Clpp, Ube2s, Hsd17b14, Ftl1, Ino80e, Gm14117, Pigs, Gm27029, Aspscr1, Gm12918, Ssbp4, Txn1, 2510039O18Rik, RP23-179K7.3, Rpl18, Hmg20b, Jund, Cyc1, Rnf220, Ccdc85b, Ftl2-ps, Psenen-ps

Gene set: Lncrna Mrhl Orchestrates Programs GSE159757 1
Study: GSE159757
